Organism: Homo sapiens
Source: Enrichr library LINCS L1000 Chem Pert
Set type: genes differentially expressed after treatment with a drug or compound
Resource: https://clue.io/

Up-regulated or higher (52):
H2BC4, TBC1D31, PTGDR, KDELR2, BRD4, BTBD3, GAPDH, TRAM2, CEP76, MNAT1, GARRE1, AP3S2, GAS8-AS1, TMCO1, AP3D1, NKAPD1, DHTKD1, GTF2H3, MIR9-1HG, ALPK1, ARSL, UTP25, ACSM1, EIF3M, NUP42,
HAVCR1, CSF3R, PPP1R17, CASC3, ABCA4, DGCR8, CTR9, FGFR2, CCDC81, BRAP, ADH5, JMJD7, AASS, LMF1, APOE, ASRGL1, ELOC, CPD, CDC14A, BIRC2, EVI5, GRN, PSRC1, JUN, RAP1GAP,
HNRNPA3, APC2

Down-regulated or lower (29):
RETREG2, ZNHIT3, ZNHIT2, KCTD5, FN1, OR10J1, ACTL7A, CALCRL, MAP7D1, MELK, ZNF79, CHD7, AGRN, TERF2IP, BABAM2, CLIC4, ZNHIT6, LHX1, CPNE3, ATP6V1F, LARP1, DUT, CD24, ZNF783, HRH3,
IL1R1, ZNF787, NRCAM, JAK3

Gene set: CPC012 HA1E 6H-spb02137-10.0
